Organism: Homo sapiens
Source: Enrichr library LINCS L1000 Chem Pert
Set type: genes differentially expressed after treatment with a drug or compound
Resource: https://clue.io/

Up-regulated or higher (128):
- AASS (aminoadipate-semialdehyde synthase)
- ADAMTS7 (ADAM metallopeptidase with thrombospondin type 1 motif 7)
- AGO2 (argonaute RISC catalytic component 2)
- AKR1C3 (aldo-keto reductase family 1 member C3)
- ALDH18A1 (aldehyde dehydrogenase 18 family member A1)
- AP2S1 (adaptor related protein complex 2 subunit sigma 1)
- APOE (apolipoprotein E)
- APOOL (apolipoprotein O like)
- APRT (adenine phosphoribosyltransferase)
- AQP1 (aquaporin 1 (Colton blood group))
- ARHGAP28 (Rho GTPase activating protein 28)
- ARHGAP33 (Rho GTPase activating protein 33)
- ARHGAP35 (Rho GTPase activating protein 35)
- ARID5B (AT-rich interaction domain 5B)
- ARL4A (ARF like GTPase 4A)
- ARL6IP1 (ARL6 interacting reticulophagy regulator 1)
- ARL6IP4 (ARF like GTPase 6 interacting protein 4)
- ARL8B (ARF like GTPase 8B)
- ARMC1 (armadillo repeat containing 1)
- ARSD (arylsulfatase D)
- ART1 (ADP-ribosyltransferase 1)
- ASB1 (ankyrin repeat and SOCS box containing 1)
- ATF1 (activating transcription factor 1)
- ATP11A (ATPase phospholipid transporting 11A)
- ATP1A1 (ATPase Na+/K+ transporting subunit alpha 1)
- ATP2B3 (ATPase plasma membrane Ca2+ transporting 3)
- ATP2C1 (ATPase secretory pathway Ca2+ transporting 1)
- ATP5F1D (ATP synthase F1 subunit delta)
- ATXN10 (ataxin 10)
- AZIN1 (antizyme inhibitor 1)
- B4GALT4 (beta-1,4-galactosyltransferase 4)
- BCL10 (BCL10 immune signaling adaptor)
- BCLAF1 (BCL2 associated transcription factor 1)
- BCR (BCR activator of RhoGEF and GTPase)
- BIN2 (bridging integrator 2)
- BRD3OS (BRD3 opposite strand)
- C11orf71 (chromosome 11 open reading frame 71)
- CA14 (carbonic anhydrase 14)
- CACNB2 (calcium voltage-gated channel auxiliary subunit beta 2)
- CACNG5 (calcium voltage-gated channel auxiliary subunit gamma 5)
- CALU (calumenin)
- CAMK1G (calcium/calmodulin dependent protein kinase IG)
- CARD8 (caspase recruitment domain family member 8)
- CARMIL1 (capping protein regulator and myosin 1 linker 1)
- CCDC59 (coiled-coil domain containing 59)
- CCDC91 (coiled-coil domain containing 91)
- CCKBR (cholecystokinin B receptor)
- CCR9 (C-C motif chemokine receptor 9)
- CD44 (CD44 molecule (IN blood group))
- CDC20 (cell division cycle 20)
- CEP83 (centrosomal protein 83)
- CHD8 (chromodomain helicase DNA binding protein 8)
- CHMP4A (charged multivesicular body protein 4A)
- CLDN7 (claudin 7)
- CMAS (cytidine monophosphate N-acetylneuraminic acid synthetase)
- COIL (coilin)
- CXCR5 (C-X-C motif chemokine receptor 5)
- CYP4A11 (cytochrome P450 family 4 subfamily A member 11)
- CYP51A1 (cytochrome P450 family 51 subfamily A member 1)
- DCAF11 (DDB1 and CUL4 associated factor 11)
- DDB2 (damage specific DNA binding protein 2)
- DERA (deoxyribose-phosphate aldolase)
- DHRS7 (dehydrogenase/reductase 7)
- DIPK2B (divergent protein kinase domain 2B)
- DLEC1 (DLEC1 cilia and flagella associated protein)
- DTNA (dystrobrevin alpha)
- EIF4E (eukaryotic translation initiation factor 4E)
- ELAVL2 (ELAV like RNA binding protein 2)
- EMC7 (ER membrane protein complex subunit 7)
- EN1 (engrailed homeobox 1)
- ENC1 (ectodermal-neural cortex 1)
- ENTPD4 (ectonucleoside triphosphate diphosphohydrolase 4)
- EPB41L3 (erythrocyte membrane protein band 4.1 like 3)
- ERBIN (erbb2 interacting protein)
- FAIM (Fas apoptotic inhibitory molecule)
- FOXC2 (forkhead box C2)
- FZD3 (frizzled class receptor 3)
- GABRB3 (gamma-aminobutyric acid type A receptor subunit beta3)
- GNL3L (G protein nucleolar 3 like)
- GOLGA1 (golgin A1)
- GPR107 (G protein-coupled receptor 107)
- GTF2H2B (general transcription factor IIH subunit 2B (pseudogene))
- HAVCR1 (hepatitis A virus cellular receptor 1)
- HEMK1 (HemK methyltransferase 1, mitochondrial release factors N(5)-glutamine)
- HNF4G (hepatocyte nuclear factor 4 gamma)
- HNRNPH3 (heterogeneous nuclear ribonucleoprotein H3)
- HOMER2 (homer scaffold protein 2)
- HYMAI (hydatidiform mole associated and imprinted)
- IGFBP1 (insulin like growth factor binding protein 1)
- IGSF9B (immunoglobulin superfamily member 9B)
- IL17RC (interleukin 17 receptor C)
- ITGB3BP (integrin subunit beta 3 binding protein)
- ITGB5 (integrin subunit beta 5)
- ITM2B (integral membrane protein 2B)
- JPT2 (Jupiter microtubule associated homolog 2)
- KIF18B (kinesin family member 18B)
- KIRREL1 (kirre like nephrin family adhesion molecule 1)
- L1CAM (L1 cell adhesion molecule)
- LAP3 (leucine aminopeptidase 3)
- LGALS4 (galectin 4)
- LOXL3 (lysyl oxidase like 3)
- METTL16 (methyltransferase 16, RNA N6-adenosine)
- MTCL1 (microtubule crosslinking factor 1)
- MYOZ2 (myozenin 2)
- NABP1 (nucleic acid binding protein 1)
- NOSIP (nitric oxide synthase interacting protein)
- NOX4 (NADPH oxidase 4)
- NPM1 (nucleophosmin 1)
- NR0B1 (nuclear receptor subfamily 0 group B member 1)
- NR0B2 (nuclear receptor subfamily 0 group B member 2)
- NR1H2 (nuclear receptor subfamily 1 group H member 2)
- NR3C1 (nuclear receptor subfamily 3 group C member 1)
- PHKB (phosphorylase kinase regulatory subunit beta)
- PPAN (peter pan homolog)
- PPP1CA (protein phosphatase 1 catalytic subunit alpha)
- PRCP (prolylcarboxypeptidase)
- PTK2B (protein tyrosine kinase 2 beta)
- RAP1GAP (RAP1 GTPase activating protein)
- STXBP1 (syntaxin binding protein 1)
- SYK (spleen associated tyrosine kinase)
- TAX1BP1 (Tax1 binding protein 1)
- TBC1D1 (TBC1 domain family member 1)
- TCERG1 (transcription elongation regulator 1)
- UBE2C (ubiquitin conjugating enzyme E2 C)
- UBQLN2 (ubiquilin 2)
- UTP14A (UTP14A small subunit processome component)
- XBP1 (X-box binding protein 1)
- ZNF768 (zinc finger protein 768)

Down-regulated or lower (115):
AP1S2 PUF60 QTMAN COL5A1 BRCA2 GRIN1 ARHGEF40 ASB1 GPR25 CHN2 CD86 AQP7 BACE2 CRNN ARSL COL4A3 FRAT2 FGA TFDP1 ACOT7 BHLHE40 CASKIN2 CIB2 CENPE COMT
LINC01565 NPRL2 RETREG2 DEGS1 EIF2B3 AP3S2 ABCC8 C2orf68 ALPG EGFR DPY19L2P2 DAXX CD84 ARHGAP25 ATP6V0C NALF2 AMZ2 GHITM MELK EP300 ARL3 CFAP410 ZC2HC1C OXCT1 CDC42EP4
CES3 GPRASP3 COPE HBB STX1A BABAM2 CDKL5 RPAP1 GORASP2 GTF2A1 ABCC5 GDPD5 CD55 LSR BTN3A1 LDLRAP1 GFI1B EPHB1 EIF4G1 BET1 ARMC8 CAMK2B NGRN ADM C2CD2
GPATCH3 COL11A2 TBP ATP5MJ CD33 STAT5B CHP2 ACTB COMMD8 POP4 GABRR2 AOAH ARHGAP33 CREB1 AP1S1 ATP2B1 ANKRD12 DNPH1 CD47 MISP CACNB1 ADAM17 ATP2A3 KDSR KANSL1L
CNTLN KNOP1 IGF2R ADCY2 ARHGDIB CD81 BCAT2 CDH18 DHRS2 ARHGAP1 INO80B AMT CASP10 DUSP3 APEH

Set: CPC015 A375 6H-amsacrine-10.0
